Gene set: A549 VELIPARIB 1ΜM 24H
Species: Homo sapiens
Database: Enrichr library Sciplex Drug Perturbation Signatures 2025
Set type: genes differentially expressed after treatment with a drug or compound
Resource: https://jaspar.elixir.no/

Up-regulated or higher (498):
DHDDS CLIP4 URGCP KLHDC4 ABCC2 SUMO2 RPS16 SCAMP3 VIM PDZD8 HMGCS1 SUCLG2 ACTN1 DST ANKS6 NFIB DNM2 ZKSCAN1 COX4I1 RPN2 CDIN1 CANX SKIC3 NSD2 DNTTIP2
BTBD7 SLC30A5 TM7SF3 ALDH3A1 NOP58 CBX5 KANK1 UBC RPL30 EIF3D KDM1B DNM1 RPL7 EIF5AL1 PDXK NFE2L1 TMTC3 ATP2B1 RAB8B GPX2 SNX8 FAM76B FASN SPTBN1 AQR
OGDH MGST1 SLC19A1 EMC10 NRG2 SUGP2 CHD6 KPNA2 FAM135A CTSA POLK HECTD1 TAMM41 TCF20 ARHGEF10L S100A4 NIPBL ZC3HAV1 DNAJA1 RNF217 MICOS13 ANKLE2 MOSMO ZBTB1 FADS2
NIBAN2 CEP290 MLEC RAD51C TYW1 CD81 AKR1C2 S100A10 PEG10 ZNF618 SNU13 TK1 PFN1 FBXL17 CADPS2 BCAP31 ANKRD11 SOCS4 CENPB PTPRJ AFTPH CADM1 RPL29 RANBP2 RACK1
SARAF PTMA KIFC3 PACS1 HERC4 SEC62 IFFO2 WNK2 ZDHHC5 NEO1 TOP6BL SCAPER HIBCH MUSK ATRAID HMGB1 VEZF1 HLCS PHF21A KIF18B GNB1 ZFHX3 SYNRG HNRNPDL CKAP5
INHBB OPA3 TBCD XPO1 SDF2 EIF5B DOCK5 TMEM131 SLF2 EIF2AK1 TNS3 WDR33 AKAP13 PSMD1 ARHGAP18 EIF4G1 MCM4 CDK6 BICD1 NHS KDELR1 RPL19 TBC1D2B MYO1E CTPS2
ALDH1A1 NFIA POLR2E TSKU YBX3 NR2C1 BRCA1 FTO VPS13B JAK1 STEAP2 DDX1 CSNK1G2 OSBPL3 SERPINA2 BRIP1 KIF3B FOXRED2 IGF1R SLC7A6 CLIP2 ANXA1 SNF8 EDN1 GMDS
MYOF EXOC6B SSR2 AHCTF1 ARMC9 EIF4G3 RFX3 BPTF FANCI DCAF7 FBXO30 TAF2 DKK1 COX6A1 RPS23 UBAP1 ADAR NUCB1 IQSEC1 TSPAN15 SLC35F5 YARS1 FAM13A TRERF1 CFH
ELOB KRT81 STXBP1 MRPS5 PPIB LARP4B CHORDC1 ITFG1 AHCYL2 MARF1 SLC25A5 ZNF594 TMEM97 PDIA6 CAPRIN1 CD44 XRCC2 RPS27 ELOF1 CDC27 EGFR NEDD8 PCNX2 TRIO FNDC3B
EPC1 SCFD2 NCLN SVEP1 GULP1 DLGAP3 CAND1 MYCBP2 BMP1 PRR11 POLR2L ATRX GAPDH NUP107 IQGAP1 PSMA7 NUDT21 ITM2B ERLIN1 SERPINE2 MTOR SLC52A2 NOTCH2 BASP1 SLC2A1
CMSS1 HACD3 ACACA OSBPL1A CNTN1 ATP5F1A CPPED1 EXOC3 SLIT3 KIAA0319 CCDC57 ITPA IGSF11 PHGDH VCP CREB1 ETFA SDC1 CLIP1 EIF3H SPATA17 SLC35F3 SSR4 SLC29A2 LMBRD1
SLC7A7 PROCR E4F1 TSR1 ANKMY1 DCLK2 LRRFIP1 EIF4G2 CD320 ABCC4 KRT18 CPNE8 KARS1 MMS22L LARGE1 XPNPEP3 NFE2L2 H3-3B PAPOLA NHP2 LHFPL2 VTI1A CSTF3 MLXIP MYO1B
NR6A1 RPLP2 ATP2B4 BAZ1A CENPF CAMK2G PRRC2C NOTCH3 RNFT2 RTN3 MRPL12 MPG CCDC14 ABTB3 CLIC4 ZMYND11 ENOSF1 TKT CCNI EGFL7 FLNB IL6ST TMEM245 PDS5A NIPA1
PPP2R5E GNA12 MAPK1 IPMK CEP120 NFKBIB ACTR1A ACTG1 ARHGAP35 CTSB B3GAT3 NR3C1 SELENOO CCND1 PCLO KPNB1 EPB41L1 SCD CLPTM1 NDUFS1 CEACAM6 PTGES3 AKR1C1 DDX56 BTBD10
NRF1 SERPINE1 PRKCA SCOC RUFY2 SETD5 SON ELP4 TUBA1B LNX1 SPAST LY6E EHD2 WWP1 FTL GALNT1 PTK2 WWOX ASPH NDUFS4 DCTN1 CMTM4 P4HB YIF1B PDE3A
GLRX3 SYT1 BTN3A3 TMSB10 TUFM BPNT2 SRRM2 MORC4 NRCAM CUEDC1 GPATCH2 PRICKLE1 ANXA4 NMRAL1 CHRNA5 ASB7 CWF19L1 HSP90AA1 MKI67 HNF4G MED15 LRIG1 EPHX1 ADNP RPLP1
UGDH LEPROT MTCL1 HIF1A PIP4K2B SIPA1L3 AKR1B10 RPL32 DDB2 PLCE1 LRP1B KRT8 TUBG2 FMN1 PACSIN2 FLNA PCLAF CTSD ITPK1 MTIF2 COCH ECI1 KMT2E EIF4E PKM
URB1 SORT1 TAPBP DEAF1 SETX DNAJC22 AATF CCNJL DSG2 TEAD1 PIGT POTEF TOP3A ILF3 LASP1 UGGT2 SSH2 CCT3 KRT7 SRGAP2 NUP160 CMPK1 CA12 NQO1 S100PBP
ARHGAP11B SPINT2 SLC25A2 ZDHHC20 ABHD12 PTPRM CLU AAR2 RPS6KC1 TMEM230 HSPA4 AVL9 YWHAZ HMGA1 PPP2R1A AP3D1 INTS3 WNT7B TPI1 EPAS1 ELMOD3 ANXA2 TLN1 BDP1 ENO1
NAALADL2 UNC93B1 CALM2 UBA1 DOCK4 GNAS GOLGB1 EIF2S1 LMAN2L SOX9 MTCL2 DHX37 CDYL SERBP1 S100A6 TMEM258 UQCRFS1 RBFOX3 CCDC142 ABCC5 PRKDC EVPL TMEM87B

Down-regulated or lower (499):
ABCC1, ABCC3, ACBD5, AFF4, AGAP1, AGFG1, AGO2, AK1, AKAP12, ALCAM, ANAPC5, ANK3, ANKIB1, ANKRD17, ANKRD27, ANKRD44, ANO10, ANXA11, AOPEP, APBB2, ARFGEF1, ARFGEF2, ARHGAP26, ARID2, ARIH1,
ARL15, ARPC2, ASCC3, ASH1L, ATG7, ATP11B, ATP1B1, ATP2C1, ATXN1, ATXN7L1, B4GALT1, B4GALT5, BAIAP2L1, BAZ1B, BCAS3, BCL2L1, BCLAF1, BFAR, BIRC6, BLTP1, BNIP3L, BRWD3, BTBD9, C5, CACNA1D,
CACNA2D1, CAMK2D, CAMKMT, CAMSAP2, CAMTA1, CCDC186, CD46, CDC123, CDK12, CDK19, CDKAL1, CDR2, CEBPZ, CEP95, CFLAR, CHD1, CHD4, CHD9, CHKA, CHST11, CKAP4, CLASRP, CLDN2, CLTA, CLTC,
CMTM8, CNNM2, CNOT10, CNOT4, CNTNAP3B, COPE, COX5A, COX5B, CP, CPLANE1, CPT1A, CRIM1, CSNK1A1, CTDSPL, CTNNB1, CUX1, CXCL5, CYB5B, CYP24A1, CYSTM1, DAPK1, DCAF5, DCBLD2, DDX5, DDX6,
DEK, DHRS3, DICER1, DIP2B, DLG1, DNAJB14, DNAJC1, DNAJC5, DNMT3A, DOCK8, DPP8, DSTN, DUSP16, DUSP5, DYRK1A, EDARADD, EEIG1, EFNA5, EGLN1, ELK4, ELOC, ELP3, EML4, ENAH, EPS8,
ERMP1, ESYT2, ETF1, ETNK1, ETV6, EXOC6, EXT2, EZR, FAM107B, FAM177A1, FAR1, FASTKD1, FBXO11, FBXW7, FCGBP, FGB, FGG, FILIP1, FMNL2, FN1, FNBP1, FOCAD, FOSL1, FOXP1, FRMD3,
FSTL4, FYCO1, GABRB3, GAREM1, GBE1, GCLM, GEN1, GNAQ, GOLPH3, GPATCH8, GPCPD1, GPRC5A, GSK3B, GSR, GSTCD, GTF2IRD1, H1-10, HDLBP, HEATR5B, HECTD4, HIP1, HOMER2, HORMAD1, HS2ST1, HSPA8,
IARS1, IDI1, IFT74, IGF2BP3, IMMT, INPP4A, INTS6, INTS8, IPO7, IREB2, IRS2, ITGA3, JARID2, JMJD1C, KANSL1, KATNBL1, KDM3B, KDM5A, KDM6A, KIF13B, KIF1B, KLF5, KLHL5, KPNA1, KRIT1,
KRT19, KYNU, LCLAT1, LGALS12, LGR4, LIMS1, LMAN1, LMAN2, LMTK3, LPGAT1, LPIN2, LRCH3, LRP10, LRRFIP2, LRRK2, MAGED1, MAN2A1, MAP3K2, MAP3K20, MAP4, MAP4K3, MAP7, MARK3, MAST4, MCCC2,
MCFD2, MCU, MDM4, MED27, MEF2A, MEGF9, METTL15, MFSD11, MGAT5, MLLT10, MLPH, MORF4L1, MPP3, MPRIP, MPZL1, MRE11, MTHFD1L, MTUS1, MUC5AC, MUC5B, MYLK, MYO10, MYO18A, MYO9A, N4BP2L2,
NAP1L1, NBEAL1, NCKAP1, NCOA1, NCOA3, NEB, NECTIN2, NEDD4L, NEK1, NFAT5, NFATC2IP, NFX1, NIN, NINL, NIPSNAP2, NLGN4Y, NLK, NOSTRIN, NPAS2, NR1D2, NR2C2, NR4A1, NRG1, NRP1, NRSN2,
NSMCE2, NTN4, NTRK3, NUFIP2, NUMA1, OGA, OLA1, OSBPL10, OSBPL8, PAFAH1B1, PANK2, PAPPA, PARD3B, PARN, PATJ, PBX1, PCDH9, PCNX1, PDE4D, PDE7A, PDE7B, PDE8A, PDIA4, PER2, PGAP1,
PGRMC1, PHC3, PHKB, PHLDB2, PIAS1, PICALM, PIGU, PKN1, PLCB1, PLD5, PLEKHG2, PM20D1, POM121, POU2F1, PPA2, PPM1H, PPP1R21, PPP1R9A, PPP3CA, PPP3CB, PRDX1, PRDX5, PRPF38B, PRPF40A, PRPF8,
PSD3, PSEN1, PSME3IP1, PSME4, PTBP3, PTGR1, PTGS2, PTPN12, PTPN18, PTPRF, PUM1, QKI, RAB6A, RAB7A, RABGAP1L, RALGPS2, RAP1GAP2, RAPGEF2, RAPH1, RARRES1, RB1CC1, RBL1, RBM23, RBM39, RBM47,
RBM6, RBMS2, RBPMS, RFX7, RGS3, RHEB, RHOA, RHOBTB1, RHOT1, RHPN2, RNF115, RNF213, RNF4, ROBO1, RPL18, RPL23, RPS14, RPS19, RPS6, RPS6KA3, RPS6KB1, RPS7, RPS8, RRN3, RSU1,
RTN4RL2, RUNX1, RUSC2, SAE1, SCAF11, SCARA5, SEC23IP, SEC24C, SEC31A, SEPTIN9, SERINC3, SETBP1, SETD7, SEZ6L2, SGCE, SGO2, SHANK2, SHLD1, SIL1, SKIL, SLC23A1, SLC25A12, SLC38A1, SLC38A2, SLC39A11,
SLC7A11, SMAD3, SMARCA1, SMARCC1, SMIM29, SMYD3, SNX29, SOS2, SP3, SPAG1, SPAG9, SPRED2, SQLE, SRGAP1, STAU1, STK24, STRBP, STRN3, STX8, STXBP5, SUMF1, SUPT16H, SYT17, TAOK1, TAOK3,
TATDN1, TBC1D5, TBC1D8, TBCA, TBCE, TCEA1, TCF12, TESC, TFDP2, TFPI, THRB, THSD4, THSD7A, TLE1, TLK1, TMC5, TMEM156, TMEM164, TMEM41B, TMOD3, TNFRSF10B, TNFRSF1A, TNRC6B, TNS4, TPCN1,
TPM1, TPM2, TRA2A, TRAF3, TRAPPC10, TRIM28, TRIP12, TSC22D1, TSPAN14, TTC23, TTC28, TTC3, TTI1, TUBGCP3, TXNRD1, UBAP2, UBE2R2, UBE3A, UBE3C, UBL4A, UBR4, UNC13A, UNK, USP34, VASP,
VCAN, VKORC1, VPS35L, WDR20, WDR72, WDR82, WWC1, XPC, XPO7, ZBTB20, ZBTB38, ZCCHC2, ZDHHC21, ZDHHC9, ZFAND3, ZFAND6, ZFR, ZMYM2, ZNF398, ZNF706, ZNF75D, ZNF787, ZNRF3, ZSWIM6
